Organism: Homo sapiens
Source: Harmonizome dataset Tahoe Therapeutics Tahoe 100M Perturbation Atlas
Set type: drug perturbation
Association: gene-drug perturbation associations by differential expression of gene following drug perturbation
Measurement: gene expression by RNA-seq

Increased expression (100):
- NAMPT (nicotinamide phosphoribosyltransferase)
- SLC7A2 (solute carrier family 7 member 2)
- GDA (guanine deaminase)
- EFNA5 (ephrin A5)
- DST (dystonin)
- TBC1D8 (TBC1 domain family member 8)
- TRIO (trio Rho guanine nucleotide exchange factor)
- CXCL8 (C-X-C motif chemokine ligand 8)
- GBE1 (1,4-alpha-glucan branching enzyme 1)
- DNER (delta/notch like EGF repeat containing)
- PM20D1 (peptidase M20 domain containing 1)
- WDFY2 (WD repeat and FYVE domain containing 2)
- NPAS2 (neuronal PAS domain protein 2)
- ESYT2 (extended synaptotagmin 2)
- LIMCH1 (LIM and calponin homology domains 1)
- ATP13A3 (ATPase 13A3)
- CYP1B1 (cytochrome P450 family 1 subfamily B member 1)
- NRCAM (neuronal cell adhesion molecule)
- PTPN12 (protein tyrosine phosphatase non-receptor type 12)
- NAP1L1 (nucleosome assembly protein 1 like 1)
- TXNRD1 (thioredoxin reductase 1)
- EPB41L3 (erythrocyte membrane protein band 4.1 like 3)
- HSPD1 (heat shock protein family D (Hsp60) member 1)
- DCBLD2 (discoidin, CUB and LCCL domain containing 2)
- AGFG1 (ArfGAP with FG repeats 1)
- COL4A6 (collagen type IV alpha 6 chain)
- SLC25A37 (solute carrier family 25 member 37)
- FLNB (filamin B)
- HIF1A (hypoxia inducible factor 1 subunit alpha)
- COL4A5 (collagen type IV alpha 5 chain)
- NPM1 (nucleophosmin 1)
- GPAT3 (glycerol-3-phosphate acyltransferase 3)
- CTSC (cathepsin C)
- BZW1 (basic leucine zipper and W2 domains 1)
- MMAB (metabolism of cobalamin associated B)
- EPGN (epithelial mitogen)
- PPFIBP1 (PPFIB scaffold protein 1)
- TFPI (tissue factor pathway inhibitor)
- ANKRD28 (ankyrin repeat domain 28)
- NUFIP2 (nuclear FMR1 interacting protein 2)
- RNF145 (ring finger protein 145)
- ARHGAP29 (Rho GTPase activating protein 29)
- ZEB2 (zinc finger E-box binding homeobox 2)
- AKT3 (AKT serine/threonine kinase 3)
- FNDC3B (fibronectin type III domain containing 3B)
- TFPI2 (tissue factor pathway inhibitor 2)
- ASAP2 (ArfGAP with SH3 domain, ankyrin repeat and PH domain 2)
- GRAMD1B (GRAM domain containing 1B)
- RPLP0 (ribosomal protein lateral stalk subunit P0)
- DIAPH3 (diaphanous related formin 3)
- TOP1 (DNA topoisomerase I)
- NGLY1 (N-glycanase 1)
- TNPO1 (transportin 1)
- USP3 (ubiquitin specific peptidase 3)
- TAF15 (TATA-box binding protein associated factor 15)
- ZNF292 (zinc finger protein 292)
- AVL9 (AVL9 cell migration associated)
- NRG1 (neuregulin 1)
- MAP3K2 (mitogen-activated protein kinase kinase kinase 2)
- RTN4 (reticulon 4)
- GOLGA4 (golgin A4)
- THOC2 (THO complex subunit 2)
- GPC6 (glypican 6)
- PRKD3 (protein kinase D3)
- CSNK1A1 (casein kinase 1 alpha 1)
- ADAMTS6 (ADAM metallopeptidase with thrombospondin type 1 motif 6)
- ADAM9 (ADAM metallopeptidase domain 9)
- MED13 (mediator complex subunit 13)
- PSME4 (proteasome activator subunit 4)
- AKAP12 (A-kinase anchoring protein 12)
- EIF1 (eukaryotic translation initiation factor 1)
- AP1S3 (adaptor related protein complex 1 subunit sigma 3)
- CD44 (CD44 molecule (IN blood group))
- MFF (mitochondrial fission factor)
- PNISR (PNN interacting serine and arginine rich protein)
- CXCL1 (C-X-C motif chemokine ligand 1)
- ITGAV (integrin subunit alpha V)
- WDR43 (WD repeat domain 43)
- RPL4 (ribosomal protein L4)
- ARHGAP12 (Rho GTPase activating protein 12)
- HEATR1 (HEAT repeat containing 1)
- ITCH (itchy E3 ubiquitin protein ligase)
- CPEB4 (cytoplasmic polyadenylation element binding protein 4)
- TAF1D (TATA-box binding protein associated factor, RNA polymerase I subunit D)
- LUC7L3 (LUC7 like 3 pre-mRNA splicing factor)
- PGK1 (phosphoglycerate kinase 1)
- PHF20 (PHD finger protein 20)
- ZC3H12C (zinc finger CCCH-type containing 12C)
- RPS4X (ribosomal protein S4 X-linked)
- ANKRD36 (ankyrin repeat domain 36)
- ERBIN (erbb2 interacting protein)
- PID1 (phosphotyrosine interaction domain containing 1)
- PTEN (phosphatase and tensin homolog)
- SRGN (serglycin)
- PAG1 (phosphoprotein membrane anchor with glycosphingolipid microdomains 1)
- AKR1C1 (aldo-keto reductase family 1 member C1)
- HIPK2 (homeodomain interacting protein kinase 2)
- STC2 (stanniocalcin 2)
- NBEAL1 (neurobeachin like 1)
- IGF2BP3 (insulin like growth factor 2 mRNA binding protein 3)

Decreased expression (100):
FN1, CD55, HSP90B1, ZC3HAV1, PDE4D, PDE3A, PSD3, HSPA5, CDH11, BASP1, EGR1, WARS1, PLCB1, PLEKHA5, NR4A2, IFIT3, P4HB, OASL, DOCK4, NR4A1, GAPDH, FNDC3A, MAML3, VCL, COL5A2,
NR4A3, ASPH, IL6, PTPRM, SMAD2, CANX, VIM, RIGI, IFIH1, ABL2, EZR, TMSB10, ADGRD1, MAP7, ANTXR1, SMYD3, SPOCK1, LSAMP, PITPNC1, YBX3, NDRG1, LAMA1, TPT1, NCOR2, RPH3AL,
P3H2, PALLD, ENO1, IFIT2, SOX4, TPM4, NCOA7, ARIH1, DGKD, FOXK1, EXT1, ERC2, IGFBP3, NHS, ESM1, AGTPBP1, CTNND2, SLC2A13, TMX4, BCAS3, SLC7A11, SMOC1, CALR, KIAA0825, LOC102724023,
PDLIM5, PTMA, JUN, TTC28, MAP4K4, EPHA4, TBXT, PRKN, ATP1B3, NT5C2, ELL2, OXSR1, DDX60, PDIA4, SCN3A, HSPA9, INHBA, PDE7B, CITED2, CREM, LAMA5, NFAT5, POLR2A, CADM2, S100A10

Gene list: Ranolazine_NCI-H460
Ranolazine perturbation in NCI-H460 cell line (Tahoe Therapeutics)
